Organism: Homo sapiens
Source: Harmonizome dataset CMAP Signatures of Differentially Expressed Genes for Small Molecules
Set type: small molecule perturbation
Association: gene-small molecule associations by differential expression of gene following small molecule perturbation
Measurement: gene expression by microarray

Increased expression (100):
ESR1, XYLB, CEACAM1, ACRV1, RAD51B, ZNF155, MB, GH2, PRB1, BAZ2B, KCND3, HDGFL3, GPD2, ZFYVE9, RRAS, MAP4, SULT1E1, RPL23AP32, CSNK1G1, OPRPN, BTG2, PSG4, P2RY4, ICOSLG, ALDOAP2,
RNASE3, NIPAL3, COQ6, TNKS, TBXA2R, TMT1A, WNT8B, ARMCX4, FYB1, FLJ11292, MILR1, KCNJ5, AQP9, MED25, FHL1, C1RL, NEFM, PLVAP, FGFR2, AP2A2, TNXB, CFAP410, BEST1, RIMBP2, GOSR2,
ZNF287, DSCAM, CHN1, PHKG1, IGH, LILRB2, DCN, SPTLC3, TEF, CLCN4, FGF21, LHFPL2, GATA6, PDE12, SLC16A6, LILRA1, TMEM63A, DGKG, PTGDR2, SKIL, GABBR2, CTAGE9, DNAJB12, KLF12, L3MBTL1,
GABRA2, ZNF440, TJAP1, CTBP2, CACNA1G, DLL3, NPY4R, SDHD, PTGER3, C11orf16, BTF3P11, COL14A1, TFAP2A, LARP7, CPED1, OXTR, ALDH1B1, ITGB3, AAMDC, MX1, AZGP1, COL6A1, CD6, CD52, COPE

Decreased expression (99):
- PWAR5 (Prader Willi/Angelman region RNA 5)
- TXLNG (taxilin gamma)
- NPFFR1 (neuropeptide FF receptor 1)
- NOL12 (nucleolar protein 12)
- ATAD5 (ATPase family AAA domain containing 5)
- ZNF408 (zinc finger protein 408)
- USB1 (U6 snRNA biogenesis phosphodiesterase 1)
- METRN (meteorin, glial cell differentiation regulator)
- LRP5 (LDL receptor related protein 5)
- ZNF665 (zinc finger protein 665)
- SIK1 (salt inducible kinase 1)
- TMEM53 (transmembrane protein 53)
- BBOF1 (basal body orientation factor 1)
- LRCH1 (leucine rich repeats and calponin homology domain containing 1)
- SHPK (sedoheptulokinase)
- BCORL1 (BCL6 corepressor like 1)
- SERINC5 (serine incorporator 5)
- MRPL44 (mitochondrial ribosomal protein L44)
- PIP4K2C (phosphatidylinositol-5-phosphate 4-kinase type 2 gamma)
- CNKSR2 (connector enhancer of kinase suppressor of Ras 2)
- TNNT1 (troponin T1, slow skeletal type)
- C8orf44 (chromosome 8 putative open reading frame 44)
- UCN (urocortin)
- PITRM1 (pitrilysin metallopeptidase 1)
- PARG (poly(ADP-ribose) glycohydrolase)
- BAG3 (BAG cochaperone 3)
- FAM50B (family with sequence similarity 50 member B)
- PTGES2 (prostaglandin E synthase 2)
- ERN2 (endoplasmic reticulum to nucleus signaling 2)
- ME3 (malic enzyme 3)
- NSUN6 (NOP2/Sun RNA methyltransferase 6)
- SLC12A6 (solute carrier family 12 member 6)
- ZNF280A (zinc finger protein 280A)
- SCN10A (sodium voltage-gated channel alpha subunit 10)
- HERC3 (HECT and RLD domain containing E3 ubiquitin protein ligase 3)
- TSPAN13 (tetraspanin 13)
- CTPS2 (CTP synthase 2)
- HCFC2 (host cell factor C2)
- LINC00260 (long independently transcribed non-coding RNA 260)
- NKX3-2 (NK3 homeobox 2)
- VWA1 (von Willebrand factor A domain containing 1)
- VPS39 (VPS39 subunit of HOPS complex)
- GNB1L (G protein subunit beta 1 like)
- SLC12A2 (solute carrier family 12 member 2)
- HYMAI (hydatidiform mole associated and imprinted)
- CRYZ (crystallin zeta)
- STBD1 (starch binding domain 1)
- KIF17 (kinesin family member 17)
- NCKAP1L (NCK associated protein 1 like)
- LOXL3 (lysyl oxidase like 3)
- ALKBH4 (alkB homolog 4, lysine demethylase)
- LRRC20 (leucine rich repeat containing 20)
- TRAF2 (TNF receptor associated factor 2)
- CD3D (CD3 delta subunit of T-cell receptor complex)
- IGKV3-20 (immunoglobulin kappa variable 3-20)
- STIMATE (STIM activating enhancer)
- ZKSCAN3 (zinc finger with KRAB and SCAN domains 3)
- UPK3A (uroplakin 3A)
- CPSF7 (cleavage and polyadenylation specific factor 7)
- KDELR1 (KDEL endoplasmic reticulum protein retention receptor 1)
- SLC2A9 (solute carrier family 2 member 9)
- SPR (sepiapterin reductase)
- IL12RB1 (interleukin 12 receptor subunit beta 1)
- CENPT (centromere protein T)
- C6orf47 (chromosome 6 open reading frame 47)
- TMBIM1 (transmembrane BAX inhibitor motif containing 1)
- ARB2A (ARB2 cotranscriptional regulator A)
- MAP6D1 (MAP6 domain containing 1)
- SLC38A6 (solute carrier family 38 member 6)
- MRNIP (MRN complex interacting protein)
- BHLHE41 (basic helix-loop-helix family member e41)
- ATAT1 (alpha tubulin acetyltransferase 1)
- ABHD3 (abhydrolase domain containing 3, phospholipase)
- VEGFB (vascular endothelial growth factor B)
- HAL (histidine ammonia-lyase)
- MINAR1 (membrane integral NOTCH2 associated receptor 1)
- DOK3 (docking protein 3)
- USP5 (ubiquitin specific peptidase 5)
- PKIG (cAMP-dependent protein kinase inhibitor gamma)
- SRD5A3 (steroid 5 alpha-reductase 3)
- KIAA0319L (KIAA0319 like)
- PIK3R2 (phosphoinositide-3-kinase regulatory subunit 2)
- RFPL1S (RFPL1 antisense RNA 1)
- AGPAT3 (1-acylglycerol-3-phosphate O-acyltransferase 3)
- CEP97 (centrosomal protein 97)
- RBM47 (RNA binding motif protein 47)
- SIDT1 (SID1 transmembrane family member 1)
- ZNF76 (zinc finger protein 76)
- PRKRIP1 (PRKR interacting protein 1)
- GATC (glutamyl-tRNA amidotransferase subunit C)
- AXIN1 (axin 1)
- PRKAB2 (protein kinase AMP-activated non-catalytic subunit beta 2)
- HIRA (histone cell cycle regulator)
- TMEM242 (transmembrane protein 242)
- PRR7 (proline rich 7, synaptic)
- SV2A (synaptic vesicle glycoprotein 2A)
- TRPV6 (transient receptor potential cation channel subfamily V member 6)
- GSDMD (gasdermin D)
- ARAP3 (ArfGAP with RhoGAP domain, ankyrin repeat and PH domain 3)

Gene list: demeclocycline-2545
